# CPC013 HCC515 6H-s1249-10.0

Organism: Homo sapiens
Source: Enrichr library LINCS L1000 Chem Pert
Set type: genes differentially expressed after treatment with a drug or compound
Resource: https://clue.io/

Up-regulated or higher (53):
ABCC6, AMDHD2, APOE, ARHGAP19, ARHGAP22, ARHGAP33, ARHGAP35, ARHGDIA, ARID5B, ATF7IP, ATOSB, ATXN2L, BAHCC1, BBIP1, BCL6, CASP1, CBLB, CCL17, CD44, COPZ1, CTRB2, DICER1, DRAM1, EDA2R, EHD3,
EN1, EXT1, FAM234B, FBXO24, GH1, GUF1, GZMK, HUS1, IFI44L, ITGA2B, KAZN, MAP2K2, MTMR7, NCK1, PAX4, PKLR, PPP2R5D, PUS7L, REEP4, RPA1, RREB1, SHTN1, SNHG20, TIPARP, TOX4,
UTP14A, WNT7A, WSB2

Down-regulated or lower (55):
- KIF14 (kinesin family member 14)
- ASMT (acetylserotonin O-methyltransferase)
- BAD (BCL2 associated agonist of cell death)
- FDFT1 (farnesyl-diphosphate farnesyltransferase 1)
- NAV2 (neuron navigator 2)
- HGSNAT (heparan-alpha-glucosaminide N-acetyltransferase)
- STAT5B (signal transducer and activator of transcription 5B)
- CTSA (cathepsin A)
- NRL (neural retina leucine zipper)
- GDI2 (GDP dissociation inhibitor 2)
- C3 (complement C3)
- ANXA11 (annexin A11)
- DEPDC5 (DEP domain containing 5, GATOR1 subcomplex subunit)
- CALML5 (calmodulin like 5)
- SPAG7 (sperm associated antigen 7)
- HIF1AN (hypoxia inducible factor 1 subunit alpha inhibitor)
- RFC2 (replication factor C subunit 2)
- ACTL7A (actin like 7A)
- AFF3 (ALF transcription elongation factor 3)
- COPZ2 (coat protein complex I subunit zeta 2)
- EIF4EBP1 (eukaryotic translation initiation factor 4E binding protein 1)
- ALX1 (ALX homeobox 1)
- FLOT1 (flotillin 1)
- JPT2 (Jupiter microtubule associated homolog 2)
- CACNB1 (calcium voltage-gated channel auxiliary subunit beta 1)
- NUP93 (nucleoporin 93)
- HAND2 (heart and neural crest derivatives expressed 2)
- HROB (homologous recombination factor with OB-fold)
- ATP6V1C1 (ATPase H+ transporting V1 subunit C1)
- TXNRD1 (thioredoxin reductase 1)
- EED (embryonic ectoderm development)
- BHLHE40 (basic helix-loop-helix family member e40)
- CYP3A5 (cytochrome P450 family 3 subfamily A member 5)
- DDIT4 (DNA damage inducible transcript 4)
- CASP3 (caspase 3)
- IFNGR1 (interferon gamma receptor 1)
- DNAJA3 (DnaJ heat shock protein family (Hsp40) member A3)
- DVL2 (dishevelled segment polarity protein 2)
- MBNL1 (muscleblind like splicing regulator 1)
- C6orf62 (chromosome 6 open reading frame 62)
- JMJD6 (jumonji domain containing 6, arginine demethylase and lysine hydroxylase)
- PSME2 (proteasome activator subunit 2)
- LRP10 (LDL receptor related protein 10)
- P4HTM (prolyl 4-hydroxylase, transmembrane)
- ETFB (electron transfer flavoprotein subunit beta)
- PSMD2 (proteasome 26S subunit ubiquitin receptor, non-ATPase 2)
- PCM1 (pericentriolar material 1)
- FKBP4 (FKBP prolyl isomerase 4)
- GABRA4 (gamma-aminobutyric acid type A receptor subunit alpha4)
- RHOV (ras homolog family member V)
- EXOSC2 (exosome component 2)
- CHCHD7 (coiled-coil-helix-coiled-coil-helix domain containing 7)
- TIMP2 (TIMP metallopeptidase inhibitor 2)
- CYP27B1 (cytochrome P450 family 27 subfamily B member 1)
- ARHGAP35 (Rho GTPase activating protein 35)
